NN-Dimethylformamide-1400 mg/kg in Saline-Rat-Bone marrow-5d
Rattus norvegicus, Enrichr library DrugMatrix

Set type: genes differentially expressed in rat or human cells and tissues after a compound
Resource: https://ntp.niehs.nih.gov/drugmatrix/

Up-regulated or higher (277):
Abcb10, Acp5, Adora3, Akr1a1, Akt2, Alas2, Alpk3, Ankfy1, Ankmy2, Anp32e, Arl2bp, Atp5mc3, Atp6ap2, Atp6v0b, B3GNT1, Baat, Bcas2, Bnip3l, Bpgm, C1qa, C1qb, C1qbp, C1qc, Ca2, Ca3,
Cad, Capn15, Carhsp1, Cavin2, Ccl6, Ccni, Cd320, Cd63, Cd74, Cdr2, Cebpd, Cenpt, Cfap298, Cggbp1, Chac1, Chst10, Ckap5, Clybl, Cma1, Cndp1, Cnppd1, Col1a1, Col6a3, Copb2, Cops4,
Cpt1a, Ctbp1, Ctla2a, Ctnnal1, Cxcl12, Cxhxorf38, Dapk1, Deaf1, Dennd5a, Dgat2, Dhrs11, Diaph1, Dnajc9, Dnase1l3, Dusp2, Faap24, Fabp4, Fads1, Fam117a, Fancd2, Fbxo7, Fcgrt, Fcna, Fermt3, Fgl2,
Fip1l1, Fn3k, Fst, Gabpb1, Gadd45a, Galnt2, Gars1, Gata1, Gda, Ghdc, Git2, Glod5, Glul, Gnb1, Gpnmb, Gpsm3, Gpx3, Gpx8, Grn, Gss, Gsta2, Gstp1, Gtpbp2, H1f0, Haus4,
Hexa, Hmga2, Hmgb2, Hmox1, Hnrnpm, Hspa8, Hypk, Ibsp, Id1, Inhbe, Iqgap3, Irf9, Jak3, Kansl2, Katnbl1, Kcna2, Kcnn4, Kdelr1, Kel, Pnp, Kmt2b, Kti12, Ldha, LOC120101643, Lrba,
Lrrc41, Lsm14a, Lzts2, Maml3, Marf1, Mat2b, Mgat3, Mgst1, Minpp1, Mkrn1, Mmp2, Mmp9, Mogs, Mpp1, Mrpl17, Mrps11, Mrps35, Mrps5, Mta2, Mthfd2, Mybl2, Ndufa3, Ndufa5, Ndufb8, Nlgn2,
Nme2, Notch2, Nptxr, Nsun2, Nup210, Nup54, Nup93, Oas1k, Pabir1, Pacc1, Padi3, Pan3, Papss1, Pcbp1, Pck2, Pcolce, Pcyt1a, Pdlim1, Pecr, Per1, Pfkl, Pgap6, Pglyrp1, Phb2, Pip4k2a,
Pklr, Pld2, Pmvk, Popdc2, Ppp1cb, Prc1, Prf1, Prpf4b, Prph, Psmb4, Ptpa, Ptpn11, Ptpn6, Rab11a, Rab11fip5, Rbbp7, Rbm17, Rbm3, RGD1563521, Rgs12, Rhoc, Rmnd5a, Rnf19a, Rpl6, Rps10,
Rps11, Rps15, Rps3a, Rps6, Rps8, Rrp7a, Rsad2, Samd9, Sars1, Selenbp1, Selenop, Septin1, Septin5, Serbp1, Serpini2, Sert1, Sf3b2, Skap2, Slc17a5, Slc40a1, Slc6a8, Slpi, Smad5, Smap2, Snx3,
Sod2, Sparc, Spats2, Spcs3, Spp1, Srgn, Stat3, Stt3b, Tacr1, Taf1c, Tagln2, Tardbp, Tars2, Tcf19, Tle5, Tln1, Tmem147, Tmem14c, Tmem158, Tmem176a, Tmem256, Tmem41a, Tmem50a, Tnc, Tomm22,
Tpt1, Triobp, Tsc22d1, Tsen34, Tspyl4, Ttyh3, Tuba1b, Tubb4b, Tubb5, Ube2b, Ube2r2, Ube2v2, Ubl3, Ubxn6, Uhrf2, Vcam1, Vdac2, Vps51, Wapl, Wbp2, Wscd1, Xpo7, Ybx3, Ypel3, Ywhah,
Zfand6, Zfp36l1

Down-regulated or lower (323):
Trak2, Plac8, Tnfsf12, S100a4, Itgb7, Rnaset2, Slc6a11, Zbtb7a, Stip1, Mapk14, Psmd3, Hrg, Apobec1, Rack1, Hk1, Atp1b3, Cdc25b, Ewsr1, Itgb1bp1, Musk, Nop53, Mki67, Itm2c, Dstn, Prim1,
Hand1, Tcp11l2, Ccng1, Cyb5a, Pcna, Ppp1ca, Chrnb4, Hnrnpf, Dao, Wdr20, Srsf5, Myh9, Nfkb1, Arl5c, Nsa2, Asic3, Phospho1, Pkib, Egr4, Isca2, Rnpep, Smim14, C3, Rpl39, Arhgdib,
Dusp14, Ppp1r15a, Fth1, Ifit1, LOC685548, Mmp14, RT1-Da, Gabarap, Acta2, Ppp1cc, Prdx2, Ppp4r3a, Bsdc1, Hp, Psma1, Comt, Srd5a3, Zfp469, Numa1, Myo1g, Cd1d1, Hopx, Cpeb4, Gtf3c1, Map2k5,
P2rx7, Fxyd2, Ltb4r, Tspan8, Chmp6, Ppm1f, Actl6a, Kcnj5, Lig4, Rnase3, Dpp4, Cd37, Ermard, Neu1, Sdhb, Mob2, Cox7b, Ybx1, Ccdc174, Emc6, Adprs, LOC498277, Eri1, Ipo7, Hrk,
Sit1, RT1-DMb, Tat, Dusp7, Lgals1, Rps20, Atp5mc2, Fkbp11, Mcpt1, Eif4e2, Wwox, Eif2s1, Cd36, Plec, Cd48, Ap1s2, Hp1bp3, Oxa1l, Cdkn3, Dhrs1, C17h6orf62-ps1, Snrpel1, Ubr7, Cd53, Dio1,
Acox2, Lyz2, Vim, Bsg, Orm1, Coro1b, Adam10, Atp5po, Med15, Dus1l, Mxd3, Tmcc2, Patz1, Tmed10, Eif4g2, Cox5a, Capg, Trpv2, Irf5, Chrna1, Ran, Rhog, Hpn, Urah, Hck,
Hsbp1, Ccr2, Stmn1, Psma4, G6pd, Slc4a1, Mtor, Ppp2r1b, Rfc2, Nedd8, Ccr5, Cpd, Fam111a, Csde1, Ebf1, Cabp7, Mrpl18, Nfyc, Nop10, Lig1, Ldhal1, Prkd3, Cyp2c6, Nudt21, Hemgn,
Prpsap2, Arf5, Haao, Foxm1, Tyrobp, Chtopl1, Cept1, Fcnb, Lgals3, Calm2, Lamp2, LOC366772, Rab4b, S100a9, Vapb, Ncoa3, Nxt1, Gna15, Anapc15, Comp, Prg2, Cycs, Prkag1, Mob1a, Pdia4,
Dynll1, Folr1, Plekhf1, Rpl23, Col9a2, Gpcpd1, Anapc2, Tgfbr1, P4hb, Rpl29, Unc93b1, Slu7, Tram1, Atp5pb, Hipk3, Il2rb, Psme4, Slc1a5, Poc1a, Grm7, Eef1g, Gypc, C5ar1, Jchain, Rpsa,
Pts, Tnfrsf8, Coa5, Rpl12, Copz1, Ctsz, Serp1, Vps36, Scarb1, Rpl10, Rpl10a, Rgr, Abhd14b, Rab43, Phkg2, Tp53, Cdc42, Rab11b, Smarcc1, Selenow, Fem1b, Hnrnpa1, Mecp2, Tcea3, Ddx39a,
Adra2b, Babam2, Commd4, Tollip, Dek, Rgs19, Creg1, Ndufb10, Brd2, Adra1b, Eef1e1, Tpsb2, Alox5ap, Lsp1, Cotl1, Arpc1b, Rbm4b, Crmp1, Tfrc, Ctsd, Vom2r40, Abi1, Smpd1, Ostf1, Rb1,
Sub1, Pms2, Coxfa4l3, Anxa1, Avpr2, LOC120102456, Or1n1, Gatad2b, Pycard, Dpf1, Atp7b, Psmd12, Sptbn1, Snw1, Cmtm7, Stmp1, Vamp5, Pilrb2l2, Msrb1, Gfra3, Akap6, Adora1, Katnb1, Csrp1, Cnpy3,
Gclm, Lcn2, Map3k12, Srsf11, Ucp2, Iah1, Tpm4, Phldb1, Cox18, Rps19, Slc6a18, Mmgt2, Hipk1, H2az2, Nipsnap1, Tnrc6b, Alox15, Psmb3, Zfp787, Tmem86a, Rabl6, Anxa2, Foxa3
